Organism: Homo sapiens
Source: Harmonizome dataset CMAP Signatures of Differentially Expressed Genes for Small Molecules
Set type: small molecule perturbation
Association: gene-small molecule associations by differential expression of gene following small molecule perturbation
Measurement: gene expression by microarray

Increased expression (99):
- ACSL5 (acyl-CoA synthetase long chain family member 5)
- AKAP8L (A-kinase anchoring protein 8 like)
- ALDOB (aldolase, fructose-bisphosphate B)
- AOC2 (amine oxidase copper containing 2)
- AOC3 (amine oxidase copper containing 3)
- APOM (apolipoprotein M)
- BMERB1 (bMERB domain containing 1)
- BMP4 (bone morphogenetic protein 4)
- BST2 (bone marrow stromal cell antigen 2)
- BUB1 (BUB1 mitotic checkpoint serine/threonine kinase)
- CASP2 (caspase 2)
- CDC42EP2 (CDC42 effector protein 2)
- CEP135 (centrosomal protein 135)
- CEP164 (centrosomal protein 164)
- COMT (catechol-O-methyltransferase)
- CUL7 (cullin 7)
- DDX60 (DExD/H-box helicase 60)
- DGAT1 (diacylglycerol O-acyltransferase 1)
- DLGAP4 (DLG associated protein 4)
- E2F5 (E2F transcription factor 5)
- EHD2 (EH domain containing 2)
- ELP6 (elongator acetyltransferase complex subunit 6)
- EMC3 (ER membrane protein complex subunit 3)
- FBXO41 (F-box protein 41)
- FKBP8 (FKBP prolyl isomerase 8)
- FLJ42627 (uncharacterized LOC645644)
- GJB3 (gap junction protein beta 3)
- GNAT2 (G protein subunit alpha transducin 2)
- GPR22 (G protein-coupled receptor 22)
- GSN (gelsolin)
- GUCY1A2 (guanylate cyclase 1 soluble subunit alpha 2)
- HERC4 (HECT and RLD domain containing E3 ubiquitin protein ligase 4)
- HERC6 (HECT and RLD domain containing E3 ubiquitin protein ligase family member 6)
- IFI27 (interferon alpha inducible protein 27)
- IFI35 (interferon induced protein 35)
- IFI6 (interferon alpha inducible protein 6)
- IFIH1 (interferon induced with helicase C domain 1)
- IFIT1 (interferon induced protein with tetratricopeptide repeats 1)
- IFITM1 (interferon induced transmembrane protein 1)
- IKBKE (inhibitor of nuclear factor kappa B kinase subunit epsilon)
- IL1B (interleukin 1 beta)
- ING1 (inhibitor of growth family member 1)
- ING4 (inhibitor of growth family member 4)
- IRF9 (interferon regulatory factor 9)
- ISG15 (ISG15 ubiquitin like modifier)
- KCNH2 (potassium voltage-gated channel subfamily H member 2)
- LGALS3BP (galectin 3 binding protein)
- LRRFIP1 (LRR binding FLII interacting protein 1)
- MAPK13 (mitogen-activated protein kinase 13)
- MARK4 (microtubule affinity regulating kinase 4)
- MAST3 (microtubule associated serine/threonine kinase 3)
- MTM1 (myotubularin 1)
- MX1 (MX dynamin like GTPase 1)
- MYL4 (myosin light chain 4)
- NEB (nebulin)
- NR1H4 (nuclear receptor subfamily 1 group H member 4)
- OAS1 (2'-5'-oligoadenylate synthetase 1)
- OAS2 (2'-5'-oligoadenylate synthetase 2)
- OAS3 (2'-5'-oligoadenylate synthetase 3)
- PARP12 (poly(ADP-ribose) polymerase family member 12)
- PAX5 (paired box 5)
- PCGF2 (polycomb group ring finger 2)
- PIP5K1A (phosphatidylinositol-4-phosphate 5-kinase type 1 alpha)
- PITPNM1 (phosphatidylinositol transfer protein membrane associated 1)
- PLAT (plasminogen activator, tissue type)
- PLCB1 (phospholipase C beta 1)
- PRKAA1 (protein kinase AMP-activated catalytic subunit alpha 1)
- PRKAG2 (protein kinase AMP-activated non-catalytic subunit gamma 2)
- PTPN11 (protein tyrosine phosphatase non-receptor type 11)
- PTPN21 (protein tyrosine phosphatase non-receptor type 21)
- PYY (peptide YY)
- RAD23B (RAD23 nucleotide excision repair protein B)
- RGS20 (regulator of G protein signaling 20)
- RGS3 (regulator of G protein signaling 3)
- RPL35A (ribosomal protein L35a)
- SAMD4A (sterile alpha motif domain containing 4A)
- SEMA3B (semaphorin 3B)
- SHFL (shiftless antiviral inhibitor of ribosomal frameshifting)
- SIRT5 (sirtuin 5)
- SLC48A1 (solute carrier family 48 member 1)
- SLC7A1 (solute carrier family 7 member 1)
- SP110 (SP110 nuclear body protein)
- SPINK4 (serine peptidase inhibitor Kazal type 4)
- SRC (SRC proto-oncogene, non-receptor tyrosine kinase)
- STC1 (stanniocalcin 1)
- TAOK2 (TAO kinase 2)
- TASL (TLR adaptor interacting with endolysosomal SLC15A4)
- TEDC2 (tubulin epsilon and delta complex 2)
- TENT5C (terminal nucleotidyltransferase 5C)
- TLR2 (toll like receptor 2)
- TRIM29 (tripartite motif containing 29)
- TTC9 (tetratricopeptide repeat domain 9)
- TUBA3C (tubulin alpha 3c)
- VPS37A (VPS37A subunit of ESCRT-I)
- ZFP36L1 (ZFP36 like 1 zinc finger CCCH-type)
- ZNF407 (zinc finger protein 407)
- ZNF428 (zinc finger protein 428)
- ZNF609 (zinc finger protein 609)
- ZSWIM1 (zinc finger SWIM-type containing 1)

Decreased expression (96):
A4GALT, ADGRE5, ADGRG2, ALG12, AMT, ANP32A-IT1, BAGE, BCL9, BRAF, CD83, CFD, CLGN, COPS7B, CPEB3, CPPED1, DNM1, DSCAM, DYSF, EFNA3, FAM110B, FAM120C, FAM53B, FER, FGL1, FLCN,
FLJ11710, FSTL3, GABRB2, GARRE1, GPRASP1, GRB7, HSPA1L, IFT54, IMPDH1, INO80D, ITGA3, KCNN2, KLF2, LOC729164, MAB21L4, MALL, MANBA, MAP3K1, MCC, MFSD12, MSI1, NPFFR1, NPIPB3, OVGP1, PACSIN3,
PAIP2B, PCDHA6, PCDHB3, PDE12, PGBD5, PLA2G4C, PLCD1, PLCG2, PLEKHG6, POLH, POLR1HASP, POM121L2, PPP1R3C, PRKCE, PTPN14, PTPRS, RAB3A, RAMP1, RBM38, RCN1, RFTN1, SCN1B, SEC61A2, SIX1, SLC16A10,
SNTA1, STAG3, SULT1B1, TCP10L3, TCTN1, THRAP3, TNFSF13, TRAPPC14, TSPAN1, TSPYL2, USB1, USP27X, WARS2, WDR62, WFDC2, XYLT2, ZBED1, ZNF205, ZNF34, ZNF747, ZNF862

Gene list: bemegride-5014
